CPC013 MCF7 6H-hy-10181-10.0
Homo sapiens, Enrichr library LINCS L1000 Chem Pert

Set type: genes differentially expressed after treatment with a drug or compound
Resource: https://clue.io/

Up-regulated or higher (88):
PKLR, WNT7A, PLP1, TCP10L3, RGS5, SOX11, IGHM, ABI2, AMACR, SERPINB13, FMO5, SPINK2, HMOX1, PODXL, ACP5, PLS3, BHLHE40, RIMS2, RFPL2, REEP4, PLSCR4, SMYD3, SNAPC3, SERPINB3, PLVAP,
CRYZ, PLXDC1, EPOR, AKT1, NRXN2, SNX6, BLCAP, RPL31, RNASEH2A, SIKE1, KLHL26, CEP170, SLC29A1, POP5, SRGN, SSTR3, ITSN1, SLC38A6, SLC35E2A, POLR2J, CDKN2D, SLC22A1, SPN, PLSCR2, CMAS,
SOD2, SRC, PLXNB1, AURKA, WSB2, RFX1, NPEPL1, ADH5, SLC30A10, PXMP2, SLC38A7, ITGB4, PKP3, IDS, RPA1, NOL3, CARMIL1, PDE4DIP, POLR3F, PROS1, RREB1, EDA2R, PRX, PPP1R14B, SPPL2B,
SRPK3, SQLE, NR3C1, ATP2B1, RPL18, NQO2, RASGRF1, SLC3A2, TEX41, HDC, FBXO24, PLXNA1, ITGB5

Down-regulated or lower (27):
- PTPRK (protein tyrosine phosphatase receptor type K)
- NFE2L2 (NFE2 like bZIP transcription factor 2)
- PLEKHH3 (pleckstrin homology, MyTH4 and FERM domain containing H3)
- RFX5 (regulatory factor X5)
- ATG12 (autophagy related 12)
- IFNW1 (interferon omega 1)
- KARS1 (lysyl-tRNA synthetase 1)
- DDX27 (DEAD-box helicase 27)
- PLK1 (polo like kinase 1)
- APOA1 (apolipoprotein A1)
- CCDC81 (coiled-coil domain containing 81)
- RAC2 (Rac family small GTPase 2)
- ICAM3 (intercellular adhesion molecule 3)
- ZNF862 (zinc finger protein 862)
- FDFT1 (farnesyl-diphosphate farnesyltransferase 1)
- GYPA (glycophorin A (MNS blood group))
- B4GALT7 (beta-1,4-galactosyltransferase 7)
- ZNF10 (zinc finger protein 10)
- DKK3 (dickkopf Wnt signaling pathway inhibitor 3)
- TIMM9 (translocase of inner mitochondrial membrane 9)
- ANO3 (anoctamin 3)
- CDC45 (cell division cycle 45)
- SNHG20 (small nucleolar RNA host gene 20)
- CLDN18 (claudin 18)
- AOAH (acyloxyacyl hydrolase)
- CNNM3 (cyclin and CBS domain divalent metal cation transport mediator 3)
- KRT84 (keratin 84)
